GSE147613 1 V 0 CISPLATIN MOUSE
Mus musculus, Enrichr library RummaGEO DrugPerturbations 2025

Study: GSE147613
Set type: genes differentially expressed after treatment with a drug or compound
Resource: https://rummageo.com/

Up-regulated or higher (1596):
Ssu72, Rexo1, Hibch, Eci2, Araf, Zfand5, Slc20a1, Rpl22, Tmem39a, Fam50a, Psmd6, Psmb1, Herc2, Grina, Septin7, Ipo13, Nol6, Rbm48, Coq3, Anxa13, Icam1, Zfp90, Dnajb2, Chd2, Slc44a4,
Psma1, Neurl1a, Pim1, Txnl1, Ttll7, Klhl22, Banf1, Nfil3, Marchf6, Ptpn12, Ttc1, Nadk2, Hnrnpul2, Dnajb12, Malsu1, Utp3, Ppfibp1, Slc38a4, Pitpnb, Il6, Rgs2, Abcf1, Cdkal1, Ccnt1, Ttc9c,
Map4, Jmjd1c, Mybbp1a, Tceanc2, Acacb, Ckap2, Raf1, Cep95, Uri1, Ebna1bp2, Shank3, Aup1, Cacnb4, Adcy2, Alpk2, Kctd20, Rbl2, Egln3, Ubxn7, Amot, Lonrf1, Ankrd49, Nr2c2, Tra2b, Actr3,
Dhx15, Paip2b, Ube2d3, Ssh2, Cdk9, Rab3gap1, Rpl6, Rps6kb1, Srm, Cmtr1, Ikzf2, Ugp2, Gabarap, Flii, Rrp36, Ewsr1, Ptbp2, Nedd4l, Chd7, Pmepa1, Irak1, Papola, Rabgef1, Rab11b, Ddx10,
Mylk2, Nat9, Zfp593, Mettl6, Nom1, Dnajb6, Maco1, Psma6, Ubfd1, Bri3, Dnaja2, Phf3, Snu13, Pus3, Acin1, Srp68, Pnpla2, Ofd1, Psmc2, Trappc11, Ecpas, Ybx3, Akap8, Anapc16, Igdcc3,
Trim24, Ip6k3, Ctsl, Erbin, Eif2b1, Taf7, Eprs1, Letm2, Sorbs3, Sod1, Afg3l2, Cd164, Ubap1, Pex12, Dnttip1, Anapc7, Rps27a, Atp6v1h, Psmd2, Naca, Tsacc, Exosc9, Kcnk5, Pnpla8, Tubb6,
Rbm15, Amotl2, Tmed10, Adamts4, Npm1, Rabac1, Bbln, Nfe2l2, Igfn1, Lrrc20, Impdh2, Zfpl1, Gna13, Nudt9, Pex39, Adat1, Nsfl1c, Prdx1, Rab14, R3hcc1, Stk11ip, Tmem37, Osbpl11, Ercc3, Dhx29,
Rbm25, Jup, Psmd7, Prep, Akap12, Mrpl27, Tmem167, Pbdc1, Hsf1, Rbm20, Gclm, Rrp9, Kcmf1, Ubr2, Slc4a1ap, Flnc, Ncor1, Yap1, Morf4l1, Ing5, Gart, Akap8l, Ptp4a1, Bet1l, Ctps2,
Zbtb11, Sesn1, Gyg1, Tgm2, Fus, Ice1, Ric1, Abca5, Akt1, Commd5, Vezt, Rhoj, Mocs1, Tpr, Creg1, Echs1, Sart1, Fkbp5, Paxbp1, Acadl, Napb, Asb11, Eef2, Fip1l1, Sec62,
Spart, Cct7, Rpl13a, Med15, Wipi2, Vps26b, Trappc8, Agpat3, Washc1, Psenen, Cep135, Mbd1, Rpa2, Oat, Bcor, Hsd17b10, Dnajb9, Pawr, Mon2, Galnt14, Sap18, Lsm14a, Atf1, Rela, Kbtbd12,
Arfgef2, Chd4, Klhl24, Txnrd1, Psmc6, Ffar4, Pdcd6, Rwdd4a, Usp4, Ifrd1, Mrpl50, Ttc33, Ufd1, Mpv17l2, Map4k4, Bmp2k, Gdf15, Kdm5a, Suco, Pigq, Slc48a1, Pum3, Rpl18a, Rpgrip1, Arid2,
Cdkn1a, Prkrip1, Rprd1b, Chmp2a, Pmm1, Puf60, Atp13a5, Fra10ac1, Mrpl57, Srrm2, Nop10, Ggnbp2, Odc1, Ccdc59, Ankrd33b, Abcc8, Zfp280d, Klhl41, Mphosph10, Sell, Capns1, Erp44, Yipf3, Eif4a1, Hsp90ab1,
Nxpe3, Nisch, Zfp62, Strap, Farsb, Obscn, Plcl2, Ubl5, Pcif1, Smndc1, Zfp668, Actr8, Sugt1, Arih2, Llgl2, Brd1, Gpsm2, Brip1, Tsr1, Mrpl17, Serinc1, Samd4, Sgpp2, Cdkn2aip, Emd,
Lsg1, Psma3, Vps52, Slc7a8, Fam133b, Ddx27, Pard3, Senp6, Fam174c, Polr2c, Ino80, Ciz1, Zranb2, Gucd1, Usp1, Ube2b, Tex264, Ipo7, Uvssa, Tlk1, Rnf187, Zfp365, Cct5, Atf4, Hnrnpu,
Ube2i, Whamm, Ap2m1, FTL, Ccnl2, Anxa7, Canx, Srrm1, Cecr2, Sdad1, Yipf2, Gps2, Ddx18, Cct2, Csnk2a2, Ppp4r2, Mapk6, WASHC2C, Pals2, Serpine1, Prpf4b, Cebpz, Noazfp, Habp2, Gon4l,
Dnajc3, Cblb, Zfp1, Ppme1, Pum2, Psmd8, Phc3, Uba5, Rnpc3, Ndrg2, Mindy1, Ddx21, Polr1g, Synpo, Wasl, Oser1, Rc3h1, Cpsf6, Ankrd11, Cox16, Prdm2, Adarb2, Rpl12, Zfp407, Tmem205,
Eif4enif1, Ipo4, Mterf3, Enc1, Ddx1, Auts2, Itga3, Ruvbl1, Mybl1, Ube2l3, Srxn1, Abhd4, Tcerg1, Calr3, Clpx, Ing1, Anp32b, Dync1li2, Rpl11, Ppid, Tm7sf2, Nopchap1, Eloc, Sde2, Map10,
Magohb, Rbm17, Rpl30, Nup160, Sirt7, Usp28, Sf3b3, Prob1, Gtf2f2, Celf1, Ddx50, Ip6k2, Sf1, Dis3l, Colgalt1, Zranb1, Dym, Trim54, Septin2, Clpp, Cdc26, Snrpg, Ppig, Tcea1, Eif2s1,
Ercc1, Zfand3, Med13l, Rpl18, Kansl2, Oxsr1, Ythdc1, Senp1, Mapt, Myh7b, Exosc1, Orc2, Musk, Adamts9, Skic2, Tbp, Syt11, Spty2d1, Eif2a, Usp47, Wac, Akap1, Nploc4, Gtf2h1, Golga4,
Slc25a38, Pdpk1, Pik3r1, Ube2o, Mab21l3, Bex2, Tent4a, Sra1, Sec31a, Rpf2, Gdi2, Atg14, Dhx33, Golga7, Vcf1, Mrpl32, Zfp775, Thumpd1, Ccdc47, Hsp90aa1, Sar1a, Odf2, Eif2s2, Pex13, Nsmaf,
Pnisr, Zkscan1, Spryd7, Ppm1b, Meaf6, Ezh1, Zfp609, Tmem183a, Nsrp1, Abcb1b, Klhl38, Il22ra2, Pkd2l2, Bcl7a, Hexa, Ccdc136, Tmbim1, Skp1, Mrpl43, Sdcbp2, Stau1, Rpap2, Npc1, Rps25, Msn,
Eif2b3, Sltm, Trim72, Psmf1, Pi4k2a, Tmem184a, Usp13, Nup88, Sec24c, Twf2, Eif3b, Faf1, Eif5b, Nip7, Srsf7, Card19, Arnt, Nsun2, Snx5, Gpatch4, Cst6, Vcp, Cops4, Ubap2l, Zfp787,
Syp, Rbm5, Rack1, Hoxa4, Ddrgk1, Ube2s, Atad2b, Chka, Zfp622, Gaa, Hnrnpd, Edem1, Ppp2r2d, Tcta, Myadml2, Hectd1, Mtmr1, Eif4a3, Gcn1, Utp15, R3hdm1, Os9, Mettl1, Psmd11, Upf3a,
Rps3a1, Gtf2a2, Srpk1, Stk25, Wdr46, Zrsr2, Hprt1, Uba1, Nmt1, Ascc1, Dph5, Slain2, Sh2d5, Uck2, Eif3g, Surf4, Synrg, Ptges3, Ivns1abp, Brix1, Adprs, Lemd2, Etfb, Sctr, Wdr5,
Gna11, Arpc5l, Nfe2l1, Nrf1, Spen, Gspt1, Cavin4, Cops5, Rilpl1, Ide, Thoc1, Lrrc30, Mydgf, Asrgl1, Lman2, Rpl36a, Rrp1, Med13, Pcnt, Usp11, Unc50, Rapgef1, Kif5b, Spcs2, Mcmdc2, Vps36,
Bmal1, Mypn, Taf1d, Nfatc2ip, Srsf11, Snx13, Nde1, Snap29, Brwd1, Rab7, Smarce1, Pcgf5, Rpl27a, Kmt2a, Ivd, Zfp346, Krit1, Vegfd, Ptcd1, Aamp, Oard1, Nop56, Rps23, Snrpa1, Mrpl11,
Csnk1e, Spsb1, Riok3, Gtpbp4, Wdr38, Ppp4r3b, Siva1, Slc35b1, Son, Rps20, Sf3b1, Cstf1, St3gal5, Hint3, Ap3d1, Smarcc1, Larp1, Cdk11b, Matr3, Tmem87b, Polr1e, Eif4ebp1, Ap2b1, Ttf1, Luc7l,
Psmb2, Paxx, Cryzl1, Gzf1, Mesd, Mdm2, Ears2, Acss1, Llph, Cct4, Rps5, Dyrk1a, Smim19, Atosa, Rpl28, Sec24a, Polr1c, Hnrnpf, Haus3, Prpf40a, Gosr2, Tubb4a, Xbp1, Ppp1r27, Dnd1,
Rab9, Edn1, Grhl2, Epg5, Zwint, Arrdc2, Elac2, Hnrnpdl, Adss1, Ubxn1, Emg1, Arf1, Csnk2b, Rpl7a, Tbc1d17, Bclaf1, Matcap1, Ube2v1, Vps54, Ywhag, Insr, Mga, Prpf6, Cirsr, Lrrc2,
Arid3a, Rbm8a, Hnrnpa0, ZNF221, Herpud2, Mrps34, Dctn2, Plaa, Rpl17, Tsc1, Eif2b4, Pcna, Fiz1, Vapa, Msl1, Slc9a1, Ddi2, Psmb3, Sbno2, Igbp1, Srp14, Xtbd1, Tmcc3, Gnl2, Ccnl1,
Alkbh3, Hnrnpul1, Sbds, Brcc3, Tspyl2, Bnip3, Rps19, Scaf4, Blzf1, Ube2g1, Zfp638, Pde7a, Sp1, Dgkd, Mars1, Bcl11b, Glrx3, Arpp19, Cdc37l1, Gck, Pabpc1, Rprd2, Rsl1d1, Cyyr1, Trim27,
Ctxn3, Get4, Clk1, Tbx1, Bzw1, Rpl34, Psme3, Fbxo32, Thrap3, Gpn3, Kcnj13, Las1l, Tjap1, Uggt1, Zfp830, Spns2, Tax1bp1, Rplp0, Fyco1, Trim23, Usp36, Stx12, Dnajc21, Rpl19, Crbn,
Pttg1, Tmf1, Rpl4, Nfkbia, Zfp524, Sgcg, Six5, Baz1b, Atp6v0c, Mak16, Safb2, Dcaf10, H2ax, Rab12, Gtf2a1, Ptrhd1, Utp4, Gfer, Khdc4, Clk4, Syf2, Myo18a, Gbf1, Mbd6, Gpr108,
Hdlbp, Fxr2, Ddx54, Exoc3, Usp16, Mrps23, Trmt61a, Eif3j1, Pex16, Zfp598, Nbr1, Tcp1, Odr4, Cdc123, Utp6, Gemin5, Rps16, Pspc1, Mustn1, Ampd3, Golga5, Rab11a, Zfp451, Zcchc24, H3-3B,
Snrnp48, Pbxip1, Clint1, Gsr, Acbd3, Fam120b, Ticam1, Eif3f, Heatr1, Napa, Clip2, Psmd3, Arid4b, Garem1, Trp53inp1, Kpna4, Gpank1, KIAA0930, Rif1, Nop2, Abcc4, Sqstm1, Ppil4, Prpf4, Ipo5,
Sub1, Usp10, Pigu, Fbxo31, Rpf1, Ddx20, Zfc3h1, Pals1, Ankzf1, Rnf138, Tmem248, Eif6, Lrrc47, Pym1, Eif3m, Cdk2ap2, Cnpy3, Hsph1, Nucleolin, Cntrl, Mecp2, Ubl4a, Ppm1g, Zc3h18, Mcrip1,
Psmc4, Dusp12, Cdk12, Ccdc192, U2surp, Eif4g1, Yy1, Rheb, Nprl3, Surf2, Kat8, Pik3c3, Fsaf1, Tma16, Phax, Zbtb8os, Cep85, Ddx3x, Bag6, Ripor2, Ubqln2, Lap3, Ppp1r7, Cdk13, Stk40,
Dnajc2, Ociad1, Ankhd1, Ube4a, Rsbn1, Med8, 6430548M08Rik, Smarca4, Ltv1, Psmd1, Sik1, Ubn2, Vps53, Zpr1, Psd, Hoga1, Larp4, Pes1, Ddx24, Mvp, Dpm1, Tial1, Cimip2b, Rpl14, Abcf3,
Glb1l, Per1, Utp14a, Gosr1, Cars1, Map1lc3b, Otud7b, Cul1, Rtn3, Sptlc1, Bcl9l, Gtf2h5, Mcam, Dazap1, Pgls, Marchf7, Pde4d, Psmb4, Smg1, Elac1, Chp1, Greb1, Nrbp1, Naa25, Srfbp1,
Lhpp, Kdm2a, Maf1, Rnmt, Ankrd17, Slc43a2, Brd4, Zscan12, Mcl1, Gnl3l, Mafk, Psmb7, Pnn, Eif2b5, Fam219b, Atp6v1c1, Chtop, Lrrfip2, Ngly1, Supt6, Rmc1, H13, Nol9, Smad1, Chd1,
Arid5a, Bub3, Zfp445, Rlim, Aen, Eif4b, Hnrnpk, Eif3e, Polr3d, Exosc10, Gmppa, Cmc4, Cimip2a, Ptpn4, Plin5, Rnf13, Cops2, Arhgap35, Kyat3, Fbxo4, Gcc1, Jade1, Commd6, Dctn4, Snw1,
Gar1, Ubxn4, Tomm20, Pomp, Nkapd1, Ubqln1, Copa, Ranbp2, Cwc15, Cadps, Srsf10, Bet1, Rrp8, Nhp2, Ilf2, Txlnb, Chuk, Lrrc58, Fkbp1a, Myo18b, Rnf4, Sgip1, Mrpl9, Il6ra, Slc39a14,
Stc1, Bcl10, Hscb, Apold1, Clptm1, Ehd3, Ada, Rbx1, Phb2, Cul3, Prrc1, Map3k8, Cth, Naxd, Fdft1, Rnf169, Casc3, Lgalsl, Nipbl, Luc7l3, Srp19, Atxn2l, Nob1, Gabarapl1, Mlxip,
Pik3ip1, Rchy1, Tcof1, Rnf6, Osbp, Ube4b, Psma4, Rab6a, Mettl16, Mlycd, Mnt, Des, Smim7, Hspa5, Cox8a, Timm13, Psmd14, Nmd3, Rbks, Dido1, Tomm6, Hnrnpab, Mms19, Vars1, H2aj,
Syn2, Rpl5, Srp9, Nap1l1, Tacc2, Trafd1, Trim63, Cul4b, Hectd3, Txn1, Mtnr1b, Tceanc, Rnf114, Keap1, Utp11, Abce1, Srp72, Acadsb, Rbm34, Nol8, Pfkfb3, Catsper2, Ylpm1, Timm10b, Scaf11,
Sars1, Irs2, Rplp1, Pir, Noc2l, Ipo9, Coa4, Hdac6, Nek7, Baiap3, Sirt5, Cpsf1, Bnip3l, Rabggtb, Lpin1, Rab11fip3, Dnajc8, Prkaa2, Srsf5, BOD1L1, Secisbp2, Prkcq, Pak1ip1, Sim2, Dhx40,
Ilf3, Pim3, Rps19bp1, Trnt1, Ube2k, Gabpa, Aktip, Armcx5, Polr2f, Gnl3, Cdpf1, Ubr3, Ctnnbl1, Rbm27, Rad23a, Tsnax, Nsmce4a, Rassf4, Ikzf5, P4hb, Actr1a, Plcxd1, Ftsj3, Osbpl5, Mphosph8,
Ap1g1, Setd2, Rrp12, Ccar1, Lmbr1l, Rora, Gars1, Rufy1, Tut7, Uso1, Eef1d, Tardbp, Ankrd2, Sertad2, Gatad2b, Odad1, Kpnb1, Pinx1, Errfi1, Ddx5, Usp14, Riok1, C1qbp, Rpl27, Rxra,
Dhx8, Arhgap10, Dazap2, Fcf1, Opn1mw, Sec63, Avl9, Tuba8, Phlda3, Sec23ip, Ubxn6, Rpl13, Slc16a4, Pafah1b1, Sidt2, Vps16, Ufl1, Dnajc17, B3gnt8, Hypk, Pex11b, ZNF777, Sumo3, Edf1, Leng1,
Tor1b, Akirin2, Rbm33, Snx2, Ddx51, Drg2, Crtc3, Nhlrc2, Hagh, Cfap119, Foxo1, Mmp21, Actr2, Eif3h, Gpatch1, Angpt2, Eme1, Mkln1, Eif3a, Copb2, Tbc1d15, Smim1, Rpl22l1, Rps27l, Paox,
Unc13a, Dmac2l, Cltb, Taf6, Nop58, Tmem161a, Psmb6, Rab2a, Eif3i, Rnh1, Cnksr1, Adgrg3, Tubb4b, Ybey, Zc3h13, Rpl10a, Pfdn2, Ssrp1, Brd8, Rnf216, Nexmif, Ovgp1, Dync1li1, DYNLT2, Cct8,
Prpf38b, Trmt112, Arrdc4, Tnrc6a, Ptpn2, Pgs1, Polr1f, Dnaja3, Sfr1, Nol3, Ift38, Tars1, Ube2j2, Usp3, Hspb1, Ubr5, Pygo1, Rpl36, Cry2, Clk2, Lgals8, Psme4, Flcn, Rad54l, Vps72,
Mrps27, Imp3, Lztr1, Mcat, Cdc42bpg, Rexo2, Ssb, Sdc4, Mau2, Ranbp3l, Ppp1r15a, Psma5, Depp1, Rpl15, Retreg1, Nolc1, Aars1, Rps6, Noct, Nup98, Nfx1, Golgb1, Agt, Pias4, Mknk2,
Zxdc, Dda1, Gorasp2, Zkscan17, Aff4, Wapl, Psmc5, Proser1, Gmeb1, Sf3b2, Nop14, Eef2kmt, Ubr4, Cirbp, Rasgrp4, Ccdc86, Tuba1c, Ddx56, Mtmr4, Exosc5, Calr, Terf2ip, Psma2, Dusp26, Prr14,
Foxo3, Cebpd, Polr1d, Ercc5, Pdrg1, Nsd1, Bcl2l1, Khsrp, Rplp2, Tsr2, Gigyf2, Trmt1, Ap3b1, Slc25a34, POM121C, ZNF3, Nek6, Hps3, Tnip1, Cpsf3, Oga, Pla2g12a, Jade2, Gpr157, Mia3,
Sp4, Zfp207, Ilkap, Nt5c3, Virma, Mllt10, Sphk1, Rps4x, Foxk1, Atp6v1d, Sap30bp, Rbm6, Itch, Tbrg1, Mios, Trmt6, Esd, Adrm1, Tor1aip1, Rorc, Rab20, Psmb5, Tigd2, Mospd1, Usp7,
Naa15, Wbp11, Mtmr14, Rab40c, Pdp2, Hp1bp3, Clic5, Wdr31, Uvrag, Zfp865, Clcc1, Atosb, Hbp1, Zc3h6, Dctn6, Zc3h15, Mrpl41, Huwe1, Sec13, Med4, Stt3b, Tsc22d1, Flywch1, Ktn1, Utp23,
Kdm4a, Lamtor5, Nvl, Eef1g, Slc40a1, Zfp800, Plekhg1, Rnf181, Lrrc8d, Zbtb10, Srrm4, Aggf1, Emc6, Rxylt1, Asxl1, Tox4, Top1, Wdr18, Cfap61, Csnk1a1, Kctd18, Mafg, Pold4, Akap14, Sec11c,
Zfyve1, Nfkbib, Myom1, Tcf25, Nudt16, Tmem179b, Stmp1, Psmd12, Surf1, Ucp3, Klhl30, Ubr7, Etf1, Dnttip2, Gpatch8, Slc7a6os, Set, Hgs, Sgms1, Wdr83, Krtcap3, Slc25a28, Prrt3, Anxa9, Tmem209,
Vps33a, Psmc1, Rbm42, Tapt1, Selenos, Tango2, Cnppd1, Slc25a51, Fbxl6, G3bp1, Amt, Bola1, Csnk1d, Klhdc2, Psmd4, Cwc22, Psma7, Zfr, Ddb1, Ank3, Doc2b, Dhx32, Mrps30, Arvcf, Ssbp1,
Ccdc174, Wdr75, Smu1, Slc26a1, Wdr43, Furin, Krcc1, Polr1a, Psmc3, Rhou, Hmgb2, Klhl40, ZNF384, Nars1, Vps37a, Aspg, Dcaf8, Sfpq, Slc12a2, Smim11, Traf3ip2, Mfhas1, Ube2j1, Arcn1, Arhgdia,
Cramp1, Tmem128, Mkrn2, Camsap1, Kmt2c, Txlng, Rbbp6, Vta1, Phf1, Lpin3, Styxl2, Nsun6, Dync1h1, Hnrnpm, Gle1, Ctsd, Edrf1, Hnrnpr, Ube3a, Rad23b, Tfdp2, Cep120, Polr3e, Zfp318, Sun2,
Hsf2, Clock, Zfp516, Rps24, Arl8b, Rpp40, Lyar, Golga3, Trim28, Usp42, Map3k6, Ahcy, Gtf3c3, Nub1, Crebrf, Hspa1l, Dcun1d5, Itsn2, Polg, Eif4g3, Rbm39, Hibadh, Ctdp1, B3gnt9, Fhad1,
Anapc1, Sft2d3, Prmt5, Rpl7, Fubp1, Pa2g4, St13, Gid8, Gtf2ird1, Tmem38b, Dnajc5, Srprb, Nelfa, Baz1a, Hoxa5, Pcf11, Naa80, Sox4, Tmem91, Ptdss2

Down-regulated or lower (1587):
Dpy19l4 Cd34 Xylt1 Slc5a3 Lenep Gpat4 Klf4 Mdga1 Stxbp4 Trak2 Arhgef25 Pigx Ext1 Atxn2 Htra3 Gatad1 Atg7 Mrpl48 Rnf128 Ndufc2 Tceal5 Cpne1 Spns1 Ssc5d Ntng1
Gfra4 Scaper Add3 Nmrk2 Runx1t1 Ehbp1l1 Gnb4 Nfam1 Pds5b Mcf2l Heg1 Arl5a Ttc28 Bcl7c Hs3st4 Fgd2 Cavin1 Fam114a1 Clybl Cd300lg Tmeff2 Homer1 Fkbp9 Cav1 Zmiz2
Efs Dock11 Tcea3 Sema3c Ank Tln2 Ccdc146 Tie1 Pkn1 Pak1 Pfkm Cd248 Nmral1 Myl9 Nhej1 Cyb5r3 Nqo2 Stk33 Chp2 Arsb Ca3 ZNF454 Them4 Tasl Adora1 Efnb2
Asah2 Gprc5c Dse Stk16 Ormdl3 CCL21 Zfp503 Omd Foxn3 Tpi1 Zc3h8 Fat3 Cnih1 Pxdn Higd1a Ctnnbip1 Mctp1 Prss35 Atp5po Fam171b Actc1 Ankrd13a Gmpr Smpd2 Cacna2d1
Psme1 Dnajc19 Tmtc2 Cdc42ep2 Fut8 Negr1 Vkorc1 Wls Fitm1 Chrna1 Cpxm1 Ppargc1a Rhot2 Ptprb Rcn3 Atp2b4 Mapk4 Slc45a4 Trdn Vps13a Gsdme Sipa1l1 Alcam HLA-DQA1 Tmem141
Hmgcl Vim Map7d1 Ikzf4 Smpx Ccn4 Lyl1 Ccdc34 Lpar4 Ankrd40 Fabp5 Adgrf5 Nudt4 Gulp1 Atp5me H6pd Eid1 Myo10 Cpped1 Fcrl2 Golim4 Ccdc28b Jph2 Sel1l3 Golm1
Myoc Dnmt3a Tril Slc9a9 Acp2 Tbx15 Slc38a3 Efcab14 Ramp2 Zfp46 Pls3 S1pr3 Gnaq Mus81 Leprot Cs Oplah Gpr34 Ank1 Bnc2 Asb10 Prelp Unc93b1 Trp53inp2 Larp7
Scai Homer2 Klhl4 Cers4 Rgs4 Camk1d Rcan2 Parm1 H2az1 B3glct Chd3 Timp4 Cenpb Palld Stxbp6 Tent5a Fkbp7 Tpm2 Micos10 Pdgfrb Col15a1 Cox7a1 Srl Fastkd2 Arrb2
Jarid2 Degs1 Kmt2e Tstd2 Qser1 Col8a1 Cd55 Phldb2 Slc25a19 Cmss1 Gpm6b Akr1e1 Scara3 Egflam Abtb3 Lyrm7 Col6a1 Pgap1 Rftn2 Ostn Rabgap1l Bltp2 Aldh7a1 Zfp423 Fbxw7
Utrn Relt Plcb4 Prokr1 Wdr35 Zbtb4 Rnf144a Clec5a Mlec Ntmt2 Tcf7l2 Tmx2 Kyat1 Gnas Tgfbi Hhatl Kif1c Onecut1 Lsmem1 Zfp322a Dipk2b Nefh Rhobtb1 Igf2 Nfib
Cdk2ap1 Mef2c Mybph Fgf6 Fbxo3 Sppl2a Ppt1 Lifr Immp2l Asb15 Macir Ddah2 Rnf34 Cit Syne2 Atp1b1 Katnb1 Ctso Padi2 Ldb3 Mdh1 Oxr1 Nusap1 Ctsh Ccnt2
Casq1 Sphk2 Slc25a32 Rbfox2 Cd83 Acsl5 Gpr27 Ehd2 Grb14 Idh1 Colec12 Lrtm1 Camk2a Nck1 Dnajc12 Pdlim7 Slc16a10 Tafa3 Itih5 Dach1 Smtn Impg1 Clec7a Smco4 Lima1
Sanbr Rcbtb2 Itsn1 Dbndd2 Sack1d Clec1a Hhip KIAA0408 Tmem94 Dclk1 Klhl31 Ifngr2 Rnf217 Atp5pf Slc25a10 Tmem106a Inpp5f Mapre2 Frzb Ccl24 Fign Gmfg Ssx2ip Mettl22 Dhrs7c
Pgap4 Tyw3 Mims1 Arhgap18 Creb1 Pwwp3b Plcd4 Gla Ascl1 Cpa3 Cpq Rrbp1 Nfix Ndufv3 Cobl Slc33a2 Rp9 H1f5 Nat8l Btc Dock7 Snx16 Rab6b Timp2 Rad51c
Aco1 Tomm40l Epha7 Aqp4 Phactr2 Abcd2 Col1a2 Ccng1 Thrb Lmbrd1 Htr2a Clstn3 Ero1b Rnase4 Abca9 Dtx3l Fxyd6 Rasa1 Hspg2 Tspan11 Cep112 Igf1 Bmp6 Ampd1 Slc8a2
Olfml3 Styx Sh3kbp1 Sbk1 Cyp19a1 Pnck Kcnq5 Nme7 Postn Lypd6 Bace2 Rnf11 Cbx4 Erln Tspan3 Eepd1 Ppp2r3a Rab7b Ndufs4 Fstl1 Cmtm4 Tfam Atp6v0b St8sia2 Stard8
Ramp1 B4galt4 Anxa2 Deptor Tgfb1i1 Hjurp 4833439L19Rik Slc41a3 Vstm4 Lama2 Snca Nr1d2 Jag1 Slc25a1 Rab3il1 Prrx1 Fsd2 Smoc2 Thy1 Scn4b Sucla2 Acta1 Plekha2 Nup85 Esrrb
Atp6v0a4 Gpd2 Ywhaq Igsf10 Mrpl19 Mtfp1 C1qtnf1 Vamp5 Prkg1 Ciao3 Fam3c Ptn Rtn4 Cdk14 Sorl1 Lypla1 Dnaja1 Rap2a Lmbr1 Gas1 Fbn1 Kcnj8 Col5a2 Maob Adgrf4
Cish Phtf1 Fmn2 Iqce Naalad2 Mrpl18 Ppm1l Pi16 Sparcl1 Lage3 Ppp1r14a Atg10 Csmd2 Slc60a1 Klhl33 Pon2 Lrrc61 Plscr3 Enpp2 Bcs1l Samd9l Tnmd Inppl1 Gna12 Pgrmc2
Tmem38a Ubald2 Tiam1 Sorbs2 Ptgfrn Loxl3 Dtna ADH1C Ttc7 Hmgcs1 Gabra3 Pkia Slc35f2 Synpo2 Cadm1 Ptprd Mgll Sparc Ints2 Tagap Itgb6 Cdc14a Myof Gtpbp3 Ahdc1
Acta2 Npnt Cdkn1c Atp2b1 Tmem182 Rsu1 Zfp36l2 Hivep3 Ret Dlc1 Kcnj16 Prss23 Zdhhc21 Lnpk Chd5 Col6a3 Mterf2 Aptx Dcbld2 Pdlim3 Desi2 St8sia4 Samd10 Rnf150 Slc25a11
Ccr2 Tmem150c Ccdc12 Oaz1 Snx14 Cd84 Ctdnep1 Dffa Tnfsf10 Atp5mc1 Sema6c Tnxb Selenot Areg Zfand6 Irf2bpl Uqcr11 Usf2 Chst14 Sh2d7 Dact3 C1qtnf3 Mlip Trib2 Ttc19
Clcn1 Ralgapa2 Trps1 Slc24a3 Rab28 Dusp15 Golm2 Ptma Skil Prdm8 Slc44a1 Coa7 Ppa2 Sypl1 Serpini1 Maf Serpine2 Mylk Tpgs2 Efemp2 Nid1 Gzma Mfsd6 Zfyve9 Tom1l1
C1galt1 Trhde Dpysl3 Igfbp5 Siae Hmgn3 KIAA1217 Pbx1 Ucn Wrap53 Sspn Itga4 Polr2m Ibtk Trim7 Tle5 Plac9 Ski Scara5 Mxra8 Stat1 Cisd1 Atp5mk Gng11 Nipsnap2
Commd1 Myo6 Coq7 Neurl1a Sema3b Lrrfip1 Rasal2 Mb Kif3c Thbs2 Map9 Phka1 Pmepa1 Lepr Acvr1 Narf KIAA1549L Zfp382 Dbp Steap3 Alms1 Ifrd2 Mgat3 Ccdc6 Gab3
Epas1 Hlf Medag Fbln7 Atp11a Zfp664 Zfhx2 Niban1 Slc7a10 Nipal3 Slc8a3 Atrnl1 Pgk1 Ubxn2b Poglut3 Slc35f1 Bpgm Armcx3 Rasgrf2 Dhrs7 St3gal2 Ndufb9 Pctp Fktn Tet1 Chst2
Calm2 Hspa12b Cfap68 Ola1 Spire1 ZNF280B Nagk Aga Twsg1 Ociad2 Fam180a Arhgap12 Pradc1 Dennd6a Laptm4b Pea15a Bhlhe40 Dars2 Smyd3 Ap2a1 Elovl6 Mindy2 Agtpbp1 Dipk1a Meox1
Ptms Mlf2 Asph Sdhb Rnf180 Smc2 Hmcn1 Ptpmt1 Angptl2 Dync2h1 Gtf3c6 Cerkl Hspa4l Fcgrt Iqgap2 Wwox Echdc2 Sox6 Lrp10 Tspan14 Stmn2 Spop Fkrp Ctnnd2 Fbxl7
C1qc Vtn Eva1b Cep290 Vit Bnip2 Nacc2 Plce1 Hs3st5 Angptl1 Rap1gap2 Col12a1 H3-3A Arsk Ankmy2 Msrb3 Mtmr6 Nr4a1 Slc25a39 Myoz3 Klhl23 Popdc1 H2az2 Pex26 Caprin2
Ndufc1 Epdr1 Degs2 P2ry1 Tafa5 Nhs Nkx6-2 Cryl1 Cygb Flrt3 Angpt1 Mdh2 Traf1 Pitpnc1 Clec12a Prkab2 Epb41l1 Nbl1 Srek1ip1 Chlsn Fmo2 Psd4 Rab3a Thbs4 Mettl23 Nudt15
Gpcpd1 Pgm5 Clip3 Pcsk1 Fbln5 Gatm Tenm2 Adgre5 Ebf1 Zmat1 Map3k5 Fhl2 Col27a1 Zfhx4 Gcsam Pik3cd Ehd4 Smox Pdp1 Crispld1 Bloc1s5 Mrc1 Etv1 Nr3c1 Trim55
Sos1 Ulk2 Adgrl1 Tmem233 Ctsk Aspn Synm Lrp2bp Axl Tmem126a Ebag9 Cybb Egfl7 Tom1l2 Col23a1 Kcng4 Uba6 Sod3 Capn5 Abcb8 Tmem119 Cachd1 Itm2a Cyc1 Rec114
Bmp2 Sh3glb2 Lyrm9 Exoc6b Ccn3 Hnmt Cxxc5 Smad3 Sema3d Cntnap2 Agap1 Pgap6 Cped1 Agbl1 Id3 Vsir Septin6 Cav3 Wrn Cnpy4 Cldn12 Fmod P3h2 Prxl2b Vapb
Lurap1l Dnajc15 Alx4 Chrna5 Elovl5 Lrrk1 Magix Tgfb2 Ndufb7 Lman2l Ptgfr Ptdss1 Nupr1 Enpp4 Setd1b Sh2d4a Tshz1 Lrrn4cl Lpp Ifnar2 Fuz Larp6 Ptger3 Tceal8 Idh3a
Rsad1 Xaf1 Mpp2 Suv39h2 Ap1s2 Pde4a Slc49a4 Cdnf Rassf3 Dcn Stim1 Eda S100a10 Stxbp1 Ppp3ca Tmtc4 Rxrg Gm2a Btbd1 Mbd3 Tmem237 Pepd Itgb7 Fam135a Elovl1
Slc4a1 Nexn Cox5a Prdm15 P3h3 Epsti1 Slc9a6 Sh3bgr Ndufa1 Islr Rgs5 Plcl1 Cxcl12 Tbc1d31 Ppp2r2b Tshz2 Stk26 Col1a1 Ushbp1 Fry Wdhd1 Metrn Tmem132c Flna Pkm
Nrp1 Reln Aplp2 Has2 Cma1 Pex7 Lrp6 Carnmt1 Fam131b Pax9 Lig4 Ssbp2 Sdhc Adcyap1r1 Timp3 Inpp1 Gltp Podn Rp2 Nbea Ccnd2 Prkag3 Rnf157 Chd6 Kcnj3
Ogn Asap1 Hacd4 Phex Mylk4 Unc119b Calcrl Fnbp1 Carm1 Mdfic Dlat Mrps22 Hdhd3 Nckap5 Mycbp Hbegf Olfml2a Tspan13 Mat2a Vwa1 Arhgef6 Wnt6 Syn3 Ptgr3 ISOC2
Pth1r Ky Dut Cx3cr1 Shisa4 Zdhhc8 Sesn3 Prkca Kera Ndufb2 Ube2e3 Cuedc2 Gdf10 Crim1 B4galt6 Emp3 Srpk2 Fmnl1 Ebf2 Ncam1 Naa50 Notch3 Cryz Pla2g15 Gnb5
Palmd Rcn1 Itga1 Arhgap24 Adam19 Ndufb3 Rpl3l Faap100 Dhrs7b Ltbp1 Ildr2 Lgals1 Fam117a Dcun1d2 Fbln1 Ndufb6 Lsamp Krt18 Il2ra Kbtbd13 Atp1b2 Ap3s1 Satb1 Parp1 Phtf2
Emid1 Runx2 Pdgfra Alox5 Maml2 Lyn Tmem135 Flrt1 Myod1 Tmem100 Rbm38 Pkp4 Atxn1 Chrdl1 Calm1 Cept1 Snai2 Dnah8 Mfap3l Creb5 Itpr2 Pomk Tmem64 Stum Pvalb
Ephb1 Spaar Pcsk6 Kdg4 Fgf7 Slc6a13 Coa5 Atg4a Cdh11 Bmp3 Rgs10 Slc25a12 Wipf3 Samd12 Mical1 Cavin2 Pdxk Glg1 Ikbip App Ankrd28 Hnrnph1 Bgn Arhgap6 Phb1
Trim47 Tmem160 Gnal Flrt2 Riox2 Ifit2 Heyl Jam2 Atp8b2 Slc16a2 Mpc2 Or6a2 Trim35 Ttc7b Fundc1 Gpx8 Wfdc1 Hes1 Grhl3 Csf1r Adam23 Kif3a Hexim1 Wipf1 Fnip1
Mtarc2 Apobec2 Cd74 Tigd4 Capn3 Plaat3 Sntb2 Crot Dpy19l1 Or2k2 Rassf9 Plpp7 Rflnb Rad9b Mif4gd Mpdz Trim26 Slc14a1 Zdhhc15 Rgs3 Il33 Ano6 Sptbn1 Nrep Klf5
Pgm1 Ntrk2 Rassf2 Pebp4 Gnpnat1 Fcsk Hsd17b12 Fbln2 Ergic1 Kank2 Isoc1 Ptx4 Lfng Glmn Mbnl1 Sfrp2 Ppdpf CYP4F22 Pcolce2 Sema4a Pgam2 Khdrbs3 Trip6 Stac3 Dmac2
Mob3b Ddit4l Plxdc2 Dynlt3 Ggt5 Rdh10 Rragd Per3 Parp3 Syt3 Pdss1 Rngtt Ak4 S100b Bcas1 Mkx Hacd1 Sncaip Lmbrd2 Asb18 Crispld2 Dcun1d1 Efemp1 Serpinf1 Pacrg
Rock2 Cspg4 Slc38a10 Ccdc85c Tmtc1 Fzd9 Cdon Cntln Erap1 Pdcd4 Ccnh Rin2 Kat6b Tek Colec11 Rgs7bp Nav1 Hemgn Gapdh Egln1 Pitpna Grn Msh3 Ccser1 Tgfbr3
Mfap5 Psd3 Ophn1 Cop1 Hdac2 Lsp1 Pard3b Gmcl1 Pln Polr3k Irak4 Sc5d Plcb1 Sobp Ank2 Sumf1 Epb41l2 Akr1b1 Smpd1 Ccdc50 Clec14a Cpe F13a1 Ntn1 Septin10
Zhx3 Ndufaf5 Adamtsl3 Loxl1 Krt222 Kmt5a Atp5pb Ltbp4 Ndufs1 Clcn2 Alg14 Lgi2 Hfe Cmklr1 Rims1 Cdh2 Tmem109 Itga11 Cdk19 Akap6 Atl2 Ak1 Sec22a Fli1 Ptgs1
Epha4 Idi1 Piezo2 Aven Mme Srsf6 Csgalnact1 Sh3d19 Clcn4 Syt7 Casr Cdkl2 Crip1 Rprd1a Pds5a Tmod4 Smarca2 Tmem106b Lrrcc1 Ndufb8 Gnao1 Atp5mc3 Rimklb Daam1 Sostdc1
Bbx Ghrl Prkra Tspan7 Fzd2 Filip1l Tsc2 St8sia5 Fras1 Ldha Lrrk2 Suclg2 Plxna4 Parva Pde1b Dpt Paqr4 Fzd1 Ckmt2 Gfra1 Diaph2 Ndn Sertad4 Mr1 Calm3
Papss1 Carns1 Adgrg2 Dab2 Ndufb5 Cetn2 Rnf152 Ttll12 Wnk1 Cc2d2a Ggh Zeb2 Dusp1 Nrxn1 Ca8 P2ry14 Fyn Cdh23 Fam217a Zfp24 Snapc5 Cnn1 Dusp3 Nr2f2 Sdc2
Col6a2 Col5a1 Ecm2 Dynll2 Tbx5 Ccdc80 Eno3 Zbtb20 Popdc2 Hrc Oxct1 Cbarp Prdm16 Il18r1 Gamt Ccdc88b Qdpr Zfp354c Col14a1 Dip2a Wasf3 Mgp Vat1l Gpc3 Cilp
Ppfia2 Ube2c Shox2 Myl6 Pip4k2a Cdh13 Plec Stk39 Tmem218 Castor2 Lpcat1 Smc6 Sypl2 Sdhaf4 Itga9 Tmem41a Clasp1 Fndc3b H3c13 Vti1b Klhl13 Afap1 Cgrrf1 Cldn1 Bmx
Scx Ttc23 Pcolce Smim10l1 Iqcg Arrb1 Kdr Plpp3 Kcnb1 Rgmb Lmnb2 Pcdh7 Sema6a Rbms3 Slc35b4 Mpnd Pcdhb14 Lamc1 Foxo6 Tph1 Arpc1b Gpaa1 Ndufb10 Etnk2 Map2k6
Pcyox1 Eif2ak1 Fhl1 Snrpn Trim32 Ndrg4 Arhgap29 Dmpk Rarb Ppp2r5c Ankmy1 Ptprr Tcim Yaf2 Prrg3 Armh4 Dusp10 Ralgapa1 Ndufaf2 Anxa1 Edil3 Txndc5 Lcp1 Ptp4a2 Mmp15
Pthlh Fbxo10 Cdc50b Add1 Far1 Gna15 Nmb Cadm3 Slc37a4 Gap43 Cacnb1 Uqcrfs1 Mafa Vwa3b St3gal6 Sdk1 Poc1b Wdr44 Fndc3a Lynx1 Mtres1 Kcna7 B3galt6 C1qtnf2 Itm2b
Prkce Stim2 Rbp4 Kitl Meis2 Mettl15 Htra1 Stmnd1 Pck2 Ptgis Trak1 Myct1 Aig1 Mxra7 Kcnma1 Cpne3 Gimap1 Gsn Foxp1 Dio1 Arhgef28 Colgalt2 Ckm Frmd6 Tnnc2
Calu Ttl Tspan5 Bicc1 Ust Slc6a6 Itm2c Ankrd12 Esr1 Abcb7 Cysltr1 Dusp22 Abi3bp Slc17a5 Sod2 Ncald Ganc Fam171a1 Insig2 Tpm1 Trim10 Aamdc Il1rl1 Capza2 Rock1
Lmo2 Tnni3 Opcml Myl1 Gpc6 Lpar1 Ric8b Jcad Podxl Sgpl1 Reps2 Cebpa Flt1 Rbm47 Smtnl2 Ang Slco5a1 Ppic Umad1 Cul9 Txndc16 Hmcn2 Itfg1 Slc6a15 Efr3a
Pcsk5 Mylpf Laptm4a Wdr82 Aspa Gp1bb Pdlim4 Unc13c Rftn1 Fez2 Nherf2 Slc25a4 Reep1 Slco2b1 Dbnl Smim30 Notch2 Eml1 Copg2 Afdn Ptpra Ndufab1 Cmc2 Smarcd3 Chodl
Tnfsf12 Ehd1 Gpam Cog7 Mllt3 Guf1 Clstn2 Lsm6 Cep20 Hs3st1 Rasgrp3 Hras Ablim1 Kcnk2 Orai1 Kbtbd3 Vwf Dnm1 Scg3 Fkbp3 C1ql3 Fam131a Vdac3 Slc35a1 Spock3
Fads1 Plaat1 Lims2 Kcnc1 Frat2 Sema3a Kif26a Ddr2 Serinc5 Msra Hjv Rhbdl1 Maoa Gpr183 Zbtb47 Tusc3 Tppp3 Cpxm2 Atp5f1a Lhcgr Plekhg3 Sox5 Plscr4 Mapk9 Ddah1
Nptn Cycs Celf4 Rps6ka5 Itgb1bp2 Sumf2 Tppp Ston2 Clmn
